# CPC004 PC3 6H-daunorubicin-10.0

Organism: Homo sapiens
Source: Enrichr library LINCS L1000 Chem Pert
Set type: genes differentially expressed after treatment with a drug or compound
Resource: https://clue.io/

Up-regulated or higher (60):
IGF2R, CHRNA2, NPHS1, OPTN, CAPN9, TGM2, CPNE6, IGFALS, EID1, FUBP1, NR3C1, DOCK6, FEN1, PRKCI, GLIPR1, IL17RC, IL22RA1, F3, ATP6V0E1, TAF1D, PRAMEF11, NPAS1, TGFB2, NOS2, LILRB3,
KBTBD11, ZKSCAN4, CLNS1A, ADCY9, APOE, PPP2R5D, TJP1, ALDH3A2, HSPA1L, KRT5, PRAMEF12, PHC1, NR4A3, ANGEL2, BCL6, AQP4, IFNGR1, ATP8A2, PROM1, IFI44L, COX7C, PLEKHH3, NOTCH2, GNAI3, RRN3,
NR3C2, CDH6, TMEM156, IVNS1ABP, ASCC1, CRY2, NRXN2, ADCK2, NRP1, AHCYL2

Down-regulated or lower (193):
MELK, HLF, AQP4, AMDHD2, AKAP13, EIF2B3, FOXC2, FOXO1, DGKG, DHPS, FFAR3, HBS1L, APEH, ASB1, ARHGEF3, CYP3A43, CYRIA, BHLHE40, CHRNA5, GLYR1, FAM13A, EML3, FUS, NPR1, S100A13,
KLHL21, CALU, SPAG7, CBR3, ZNF586, CHIC2, HCG4B, ABCD2, SQOR, CD180, GYPA, JPT2, DOC2B, STUB1, ABCF1, CSF3R, ANGPTL2, ANXA4, ABCC3, AQP1, APLP2, DERA, ATP2B4, FN1, TOMM70,
FOXA2, CHTOP, PHGDH, ATXN7L1, LIPA, COL19A1, CCHCR1, ARID3B, CDC40, STAT5B, FGFR2, EGFR, DAXX, GNPDA1, ARID5B, PAXBP1, GUCA1A, SORBS3, HSF1, SMNDC1, GALNT11, CDC42BPA, ICAM1, FUCA1, DYRK1B,
ARHGAP44, BMS1, HIF1AN, JMJD6, CSTB, ABCA6, CCL25, SH3BP5, C5, DMAC2L, RAB3GAP1, ADAM10, DAP, ADAM22, AMACR, GALNT2, PTK2B, HIKESHI, KAT6A, ATP8B4, RECK, HDAC6, HAND2, URI1, RHOV,
ANXA11, ARHGAP25, PLSCR3, PTPN6, CYP27B1, GYS1, MAPKAPK2, ARHGAP32, CYLD, CCT6A, NUP93, HEMK1, IQGAP1, ARSL, HSPH1, APOO, CASP3, CAT, COL9A2, PARP1, ZNF160, ANXA5, DNAJA3, CTF1, STK38,
AOC4P, KHDC4, FUT7, GALNT7, CD84, TCERG1, DHRS2, MYO10, LSM14A, CD55, BIN3-IT1, SKIC2, CA4, COL6A1, FGFR1, DDX4, CACNB1, ANKRD36BP2, COL10A1, DHX34, TSPAN3, CCND3, CCDC30, HCFC2, GALNS,
IGHM, FTCD, ARSD, FLAD1, GABRA5, ELAC1, ADCY10, MTERF3, NOP16, DNALI1, TMCO1, HTATSF1, DEGS1, CARMIL1, C3, ARPC2, HROB, BTG3, AGRP, STAT3, DICER1, ARL4D, NNT, FKSG49, AIP,
GSK3A, DEPDC5, FOXG1, AASS, GJB1, PSMD2, DARS1, AP3S2, GRM2, BSPRY, AURKA, LYRM1, KIF14, CTRL, ACTB, DSN1, PSPH, ANKRD10
